Organism: Homo sapiens
Source: Enrichr library RNAseq Automatic GEO Signatures Human
Set type: genes differentially expressed between conditions of a GEO RNA-seq study

Up-regulated or higher (250):
ABCC6P1, ABHD3, ABHD4, ABI1, AC004381.6, ACAA2, ACADL, ACOX2, ACTN2, ADAMTS12, ADK, AFG2B, AL022397.1, ALOX5, ANGPT1, ANK2, ANKRD35, ANKRD9, AOAH, APBB2, AQP4, ARC, ARHGAP19, ARHGAP6, ARPP21,
ASXL3, ATP10B, B3GNT9, BCO1, BRINP2, BST2, C6orf120, C6orf62, C8orf48, CABCOCO1, CAMK2B, CAPG, CARMIL1, CCDC152, CCDC89, CD74, CELSR3, CHDH, CHST15, CIB2, CLDN10, CMTM5, CNGA3, CNP, CORO2B,
CPQ, CPS1, CSGALNACT1, CSNK2B, CSPG4, CSPG5, CTD-3092A11.1, CTSZ, CYFIP2, CYP2J2, DAXX, DBX2, DLG2, DNAH14, DNM3, DPP10, DRC4, EEF1A2, EGR2, ELMO1, ENTPD1, EPHA5, FAM111A, FAM13A, FAM168A,
FAM171B, FAM193A, FAM53B, FCRLB, FGF11, FIBIN, FMNL3, FOLR1, FOXRED2, FTH1, FZD2, GAB2, GABRB2, GAL3ST3, GAREM2, GASK1B, GCHFR, GMDS, GOLGA7B, GPD2, GPR137B, GPR156, GPR39, GPR75, GPRASP3,
GRB14, GTPBP1, GTSE1, H2AC14, H2BC14, HEPACAM, HIVEP3, HMGXB4, HOMER2, HPRT1, HPS1, HSPA6, IDO1, IGF2BP2, IGLON5, IL17RC, ITPK1, ITPRIPL2, JADE1, JPH4, KCTD5, KIAA1217, LAMTOR1, LANCL1, LDB2,
LDLRAD4, LGALS3, LHPP, LHX2, LRRC3B, MAN1A1, MAOB, MARCHF8, MEIS3P2, MFAP3L, MGLL, MGST2, MPPED2, MRPS21, MT1E, MTTP, MVP, NAMPT, NAP1L2, NAP1L5, NAV3, NCAPH, NDRG2, NLGN1, NPAS3,
NR1H3, NRG1, NRG2, NRXN1, NUFIP1, NUP93, NXPH3, OLFM2, OPCML, OR7E7P, OXA1L, PAMR1, PAQR6, PARP10, PATZ1, PCDH17, PCDHA10, PCDHAC1, PCDHB11, PCDHB14, PCDHB2, PCDHB9, PDHX, PDZRN4, PELI2,
PID1, PKP4, PLPPR1, PLXDC2, PNMA6A, PNRC1, POC1A, PRRX1, PTK2B, RAB5C, RAD21, RAI14, RASGEF1A, RBSN, RELL1, RHOD, RP11-62H7.3, RRM2, RTL1, RUNX1T1, RYR3, S100A13, S100A16, SAMD8, SCAPER,
SCG5, SCN2B, SCN4B, SDCBP2, SELENBP1, SELENOP, SFRP4, SGIP1, SGK1, SH2D4A, SH3D19, SHTN1, SLC16A4, SLC25A18, SLC29A1, SLC44A5, SLC6A1, SMIM10, SNTA1, SOBP, SORCS3, SPHKAP, SPON1, ST6GAL1, SYT14,
SYTL4, TACC2, TAFA1, TCEAL2, TCEAL5, THRB, TLCD4, TMEM163, TMEM26, TMEM35A, TMPRSS5, TMT1B, TNFSF12, TRIM4, TSKU, TSPAN5, TSPYL5, TTC3P1, TTC7B, TTC9, TVP23A, UNC79, VASN, ZBTB42, ZSWIM5

Down-regulated or lower (250):
HAS3, TESC, SLC44A1, PAM, HS3ST3A1, RIPOR3, FZD1, FOXP1, TCP11L2, FRMD3, ARMC2, IRF2BP2, GFRA2, TNFSF9, DPY19L1, CFAP298, STUM, SPARC, ZNF692, BCAT1, P2RY1, NEBL, EPHB3, GDA, OSBPL3,
FCHO1, PALS2, ARSJ, VXN, LDHAP4, DPY19L2P2, TMEM38B, PALM2AKAP2, RHPN2, NCALD, ADAMTS14, CFAP107, ADGRA1, GALNT17, FBLIM1, SEMA3D, RAB3C, PTGS1, ACSL6, MAP3K19, SLC1A5, JAZF1, ANXA1, VWDE, ASNS,
SYNE3, CLIP1, ANXA13, TLN1, PCDH18, AP000275.65, DOCK4, SAP30BP, B4GALT5, ZNF655, LRATD1, LUZP1, TTLL7, CAPS, NUP42, NLRP1, ZNF440, CFAP45, NUAK1, GNG11, HMCN2, CADM3, ESYT2, KCNMA1, HS3ST1,
MLLT3, P2RX7, MALT1, SAXO6, EDIL3, IFT56, SLC26A2, ALKAL2, ZNF804A, DNAH9, TCTN1, RAB11FIP4, ADSS2, GNS, COL5A1, CCNL2, KIZ, HSD17B3, ALS2CL, AZIN2, LEMD1, LRSAM1, MAP3K3, SMIM5, SERPINA3,
NR4A3, SLC24A2, ANGPTL2, ECM2, KIAA0040, MLIP, RGS9, CFAP52, TGFBR3, IFT57, TARBP1, ITGB3, ANAPC5, MME, SLC27A4, SEMA3A, ESRRG, AMPH, CAST, CRB2, PLPP1, GATAD1, RAP1GAP2, CTTNBP2, PFKFB3,
HIBADH, PRSS56, COL8A2, DENND2A, TMEM198B, SLC25A29, OS9, COQ4, NPTX2, AOPEP, ESYT1, KLHDC10, CD70, FBN2, OPN3, MEST, WDR72, ANKRD29, DNAH5, TMEM47, RALGPS2, CCDC30, TLR4, MYADM, GCK,
CFAP144, SECTM1, MLEC, POU6F2, PYGB, DHRS3, TMEM50B, FHAD1, IFFO2, CADPS2, IL1RAP, ARL4A, TGFB2, FRMD5, FLRT3, PIK3R1, RHBDL3, RNF216, CD83, TAX1BP1, EGFEM1P, SERPINE2, NKAIN1, IFT22, OLFML2B,
FAM151B, HEXD, PAN2, GNG12, BCAR3, CD47, COL4A6, RIT2, HSD17B7, CCDC181, ELN, ELL2, RSRP1, MTERF2, PRR5L, TCTN2, DSTN, PPIC, POR, PLCH2, CNPY4, DNAI4, SLC38A9, ZNF474, CTNNA2,
CFAP96, SYT11, COL4A5, CACNA1E, TOX2, SYT4, QTRT1, STK38L, CFAP57, OSTF1, TNC, PHTF1, RBM48, FBLN5, ROPN1L, ACKR1, SPEF1, PDE1A, NUB1, ZNF432, MATCAP2, RGCC, ALPL, WLS, MAB21L2,
PPOX, NELL2, P4HA2, SPTSSB, CRLS1, CFAP61, GLIPR2, CAMKV, KIFC3, CDK14, NR2F1, ACSS2, DUSP3, TECPR1, IQGAP1, NES, RASSF8, DNAJC15, MSX1, RBM28, ABCA1, NEDD1, PRKRIP1, SREK1, GPR162

Set: Ips Generated Psen1Deltae9 Ad GSE138695 1
Study: GSE138695
